# LJP006 LNCAP 24H-ZSTK-474-0.37

Organism: Homo sapiens
Source: Enrichr library LINCS L1000 Chem Pert
Set type: genes differentially expressed after treatment with a drug or compound
Resource: https://clue.io/

Up-regulated or higher (70):
SPDEF EFNB2 COL4A5 RAPGEF2 C6orf62 ERBB3 HP PRDX6 WT1 N4BP2L1 BEX4 H2BC5 ACSL3 KLK3 LRIG1 SPP1 BCAM FOXO4 SEMA4C ARID5B IGFBP2 ATP2B4 WFDC2 RSRP1 TMPRSS2
SPATA20 LDOC1 PTGS2 FOLR1 RPS11 ABCC4 ZMIZ1 SLC44A4 DNAJC12 MECOM CLU GOLGA8A CCNG2 RASSF2 MCCC2 SELENOP H2AC25 TPP1 MYLIP ITGAV CDKN1C FNBP1 BIK IFITM1 CST3
MBP TM4SF1 KCNN2 ABCC5 SLC26A2 GOLGA8B IGF1R TNS3 CFB RPL31 SLC35E2B AMACR IRS2 PRKCA KCNMA1 KLK2 PCMTD2 IDS BASP1 AGL

Down-regulated or lower (171):
AKR1B10, ANP32E, APOBEC3B, ASF1B, ASPM, ATAD2, AURKB, BAZ1A, BIRC5, BRCA1, BUB1, BUB1B, CCNA2, CCNB2, CCNE2, CDC20, CDC25A, CDC25B, CDC45, CDC6, CDCA3, CDCA4, CDCA8, CDK1, CDK2,
CDKN3, CDT1, CEBPG, CENPA, CENPE, CENPF, CENPM, CENPU, CEP55, CHAF1A, CHEK1, CHEK2, CIT, CKS1B, CORO1C, CXCL12, CXCL9, DBF4, DBI, DDIT4, DEPDC1, DHFR, DIO1, DKK1, DLGAP5,
DNAJC9, DONSON, DSCC1, DTL, EBP, ERAP2, ESPL1, EXO1, EZH2, FABP7, FANCG, FANCI, FBXO5, FEN1, FOXM1, GINS1, GINS2, GINS4, GTSE1, H2AX, HJURP, HMGB2, HMMR, HOPX, HOXC10,
IGKC, IGL, KIF11, KIF15, KIF18B, KIF20A, KIF23, KIF4A, KMO, KPNA2, LIG1, LMNB1, LMNB2, LTF, MAD2L1, MALL, MCM10, MCM2, MCM3, MCM4, MCM5, MCM6, MCM7, MELK, MKI67,
MYBL2, NCAPD2, NCAPG, NCAPG2, NCAPH, NDC80, NDNF, NEIL3, NEK2, NEMP1, NQO1, NR3C1, NUP85, NUSAP1, OIP5, ORC6, PBK, PCDH9, PCK2, PCLAF, PCNA, PELI1, PIMREG, PLK1, PLK4,
POLA2, POLE2, PRC1, PRIM1, PTTG1, RACGAP1, RAD51, RAD51AP1, RANBP1, RBBP8, RFC2, RFC3, RFC5, RGS1, RNASEH2A, RND3, RRM1, RRM2, S100A8, S100A9, S100P, SDC1, SHCBP1, SLC7A11, SMC2,
SMC4, SPAG5, SPC25, STMN1, TACC3, TDO2, TIMELESS, TK1, TLR4, TMPO, TOP2A, TPX2, TRIP13, TUBG1, TYMS, UBE2C, UBE2S, VRK1, YKT6, ZWILCH, ZWINT
